# Thap1 (DataSet_11_165)

Organism: Mus musculus
Source: KnockTF
Method: differential expression after knockdown or knockout of a transcription factor or cofactor; direction is not given

Most changed genes, in the source's order (200):
Pcp2, Nrgn, Sst, Cpne6, En2, Enc1, Rprml, Crym, Cbln1, Rgs4, Zic1, Stx1a, Cckbr, Bcl11b, Gdf10, Mef2c, Crhbp, Ngef, Hpcal4, Atp2a3, Rgs9, Arc, Nptx2, Zfp365, Cpne4,
Arhgdig, Calb2, Lpl, Pde1a, Tac1, Kcnf1, Gpr83, Cx3cl1, Camk2a, Syt5, Chst1, Pdyn, Kcnj4, Myl4, Icam5, Pld3, Tbr1, Rasgrp1, Il16, Pnma2, Rps6ka1, Egr1, Kcnv1, Ldb2, Fezf2,
Cox6a2, Chn2, Tnnc1, Npy, Lmo3, Cacng3, Cck, Fibcd1, Gng7, Dkk3, H2-T13, Pvalb, Lhx1, Smim48, Mmd, Ddit4l, Mas1, Ppm1e, Inpp5a, Rin1, St6galnac5, Pde1b, Vgf, Grid2, Syne1,
Acsl5, Lin7b, Pou3f1, Mybpc3, Dlx1, Cnih3, Nsg2, Hpca, Zic4, Chd5, Lmo4, Cuedc2, Igfbp4, Dgkb, Ptk2b, Mmp17, Crtam, Mrgprf, Ccnd2, Ly6h, Cbln4, Kcnh3, Ank1, Foxg1, Zfp521,
Khdrbs3, Col18a1, Crtac1, Kcng4, Metrn, Lrfn2, Ech1, Pde2a, Plk2, Tiam2, Ldoc1, Sipa1l1, Pcsk2, Kcnb1, Stk17b, Wnt7a, Il20rb, Dlgap2, Eps8l2, Ncan, Prkcd, Mmp24, 6430571L13Rik, AI593442, Meis1,
Crip2, Gabra6, Trpc3, Gng4, Clic6, Prickle1, Loricrin, Pak3, Fscn1, Junb, Icmt, Actn2, Bcl11a, Uchl1, Vip, Ak5, Fhl2, Neurod1, Btg1, Hba-a1, Dbpht2, Otx2, Timp4, Snca, Slc6a7,
Ociad2, Dgat2, Fgf13, Smarcd2, Hpcal1, Cdh13, Arpp19, Extl1, Slitrk5, Cacna1h, Zic2, Amn, Cyp46a1, Elavl2, Ca4, Timp2, Syt1, Tpbg, Otx1, Nrarp, Camk2n1, Sgpp2, Shf, Slc35f4, Syt9,
Cort, Sp5, Rapgef5, Psd2, Slc22a4, Ypel1, Fgf7, Gng13, Steap2, Pdzrn3, Foxp1, Unc5b, Unc13c, Arf3, Prkar1b, Npy1r, Slco4a1, Slc7a4, B3gnt5, Adcy2, Homer1, Sh3bgrl3, Cacna1g, Cacna2d1, Als2
